# Thymol_NCI-H596

Organism: Homo sapiens
Source: Harmonizome dataset Tahoe Therapeutics Tahoe 100M Perturbation Atlas
Set type: drug perturbation
Association: gene-drug perturbation associations by differential expression of gene following drug perturbation
Measurement: gene expression by RNA-seq

Thymol perturbation in NCI-H596 cell line (Tahoe Therapeutics)

Increased expression (31):
- DDX1 (DEAD-box helicase 1)
- PRRC2C (proline rich coiled-coil 2C)
- PRELID2 (PRELI domain containing 2)
- MBNL1 (muscleblind like splicing regulator 1)
- FMN1 (formin 1)
- PRKCE (protein kinase C epsilon)
- CALD1 (caldesmon 1)
- RUNX1 (RUNX family transcription factor 1)
- EXOC6B (exocyst complex component 6B)
- BIRC6 (baculoviral IAP repeat containing 6)
- IMMP2L (inner mitochondrial membrane peptidase subunit 2)
- ITPRID2 (ITPR interacting domain containing 2)
- PRKG1 (protein kinase cGMP-dependent 1)
- MSI2 (musashi RNA binding protein 2)
- DCBLD2 (discoidin, CUB and LCCL domain containing 2)
- HMGA2 (high mobility group AT-hook 2)
- VIM (vimentin)
- FMNL2 (formin like 2)
- DTNA (dystrobrevin alpha)
- RABGEF1 (RAB guanine nucleotide exchange factor 1)
- GBE1 (1,4-alpha-glucan branching enzyme 1)
- ZMYND8 (zinc finger MYND-type containing 8)
- STAT1 (signal transducer and activator of transcription 1)
- EXT1 (exostosin glycosyltransferase 1)
- DSCAM (DS cell adhesion molecule)
- FNDC3B (fibronectin type III domain containing 3B)
- PRKCA (protein kinase C alpha)
- LPP (LIM domain containing preferred translocation partner in lipoma)
- TRIO (trio Rho guanine nucleotide exchange factor)
- ASPH (aspartate beta-hydroxylase)
- GPC6 (glypican 6)

Decreased expression (39):
ROBO2, GAPDH, FN1, IGF2, COL5A2, ZBTB20, ERO1A, EGFR, LDHA, UBC, HERC4, RIGI, ANXA2, PDE4D, ITGB1, SERPINE1, TMSB10, NKD1, HSP90B1, CD55, RPL23, NDRG1, MYO1E, GNPDA1, MMAB,
PGK1, RPL35A, PTMA, HSP90AA1, JMJD1C, RPS3, RTN4, AKAP12, FLNB, ACTG1, SBF2, PABPC1, DST, RPS6
